Gene list: LJP006 BT20 24H-mitoxantrone-0.37
Species: Homo sapiens
Database: Enrichr library LINCS L1000 Chem Pert
Set type: genes differentially expressed after treatment with a drug or compound
Resource: https://clue.io/

Up-regulated or higher (165):
ACTC1 ACTG2 ADAMTS1 ADGRG2 AIM2 AMOTL2 AQP3 ARAP2 ARG2 ASNS ATF3 ATP1B1 ATP2B1 BCL6 BMP2 BTG1 BTG2 BTG3 CAV1 CCL5 CCN1 CCN2 CCNE2 CD55 CDC6
CDH11 CDKN1A CEBPA CHAC1 CHIC2 CILP CIRBP CITED2 CLDN1 CLGN CNN1 COCH COL11A1 COL1A1 COL3A1 COL5A2 COL6A2 CPE CSGALNACT1 CSRP1 CSRP2 CXCL14 DCN DDB2 DDIT3
DDX3Y DEPP1 DHFR DTL DUSP1 DUSP14 DUSP5 EGR1 EGR3 EIF1 EIF1AY ETS2 FEN1 FGFR3 FHL1 FILIP1L FOS FOSB FST FXYD2 FZD6 FZD7 GABARAPL1 GADD45A GADD45B
GADD45G GCH1 GEM GLRX GNLY H3-3B HBEGF HERC5 HLA-DQA1 HSPB8 ICAM1 ID4 IFIT3 IFITM1 IFRD1 IFT25 IL6 INHBA IRF1 ISG15 ISG20 JUN JUND KCNK1 KDM5D
KLF2 KLF4 KRT17 KRT23 LRRC15 MAFF MCAM MEA1 MOAP1 NEFL NELL2 NIBAN1 NKG7 NR4A1 NR4A2 PALLD PDE10A PDHX PLAU PLK2 PMAIP1 PNP PPP1R15A PRKCH PTP4A1
RBKS RCAN1 REEP1 RGS16 RGS2 RHOB RND3 RPS4Y1 RRM2 S100A13 SAMD4A SAT1 SC5D SGK1 SIK1 SLC25A4 SLC43A3 SMCO4 SNAI2 SOCS1 SOD2 STK38L STOM TAGLN TBC1D9
TERF2IP TES TFAP2B TKTL1 TNFAIP3 TNFRSF10B TNFRSF12A TSPAN7 TUBB2A TUFT1 UBR7 WARS1 ZBTB18 ZFP36 ZFPM2

Down-regulated or lower (69):
- PLK1 (polo like kinase 1)
- BRD3OS (BRD3 opposite strand)
- DENND1B (DENN domain containing 1B)
- AURKA (aurora kinase A)
- RARRES1 (retinoic acid receptor responder 1)
- ANPEP (alanyl aminopeptidase, membrane)
- SLC2A10 (solute carrier family 2 member 10)
- GABRP (gamma-aminobutyric acid type A receptor subunit pi)
- TMCC1 (transmembrane and coiled-coil domain family 1)
- PODXL (podocalyxin like)
- PRKCD (protein kinase C delta)
- GCLM (glutamate-cysteine ligase modifier subunit)
- AKR1C3 (aldo-keto reductase family 1 member C3)
- MLPH (melanophilin)
- DNAJB1 (DnaJ heat shock protein family (Hsp40) member B1)
- SLC16A3 (solute carrier family 16 member 3)
- CXCL5 (C-X-C motif chemokine ligand 5)
- RNASE4 (ribonuclease A family member 4)
- IDH1 (isocitrate dehydrogenase (NADP(+)) 1)
- C2CD2 (C2 calcium dependent domain containing 2)
- FAM171A1 (family with sequence similarity 171 member A1)
- WNT5A (Wnt family member 5A)
- TRAK2 (trafficking kinesin protein 2)
- POLG2 (DNA polymerase gamma 2, accessory subunit)
- IGFBP6 (insulin like growth factor binding protein 6)
- HMG20B (high mobility group 20B)
- PLBD1 (phospholipase B domain containing 1)
- ABR (ABR activator of RhoGEF and GTPase)
- KIF14 (kinesin family member 14)
- CCNF (cyclin F)
- CRABP2 (cellular retinoic acid binding protein 2)
- TFF1 (trefoil factor 1)
- CDH1 (cadherin 1)
- LTBP2 (latent transforming growth factor beta binding protein 2)
- NLRP2 (NLR family pyrin domain containing 2)
- FMO2 (flavin containing dimethylaniline monoxygenase 2)
- CDC20 (cell division cycle 20)
- HMOX1 (heme oxygenase 1)
- IL1RN (interleukin 1 receptor antagonist)
- CA12 (carbonic anhydrase 12)
- KIF20A (kinesin family member 20A)
- XIST (X inactive specific transcript)
- CDK19 (cyclin dependent kinase 19)
- CSTA (cystatin A)
- NR2F2 (nuclear receptor subfamily 2 group F member 2)
- PKM (pyruvate kinase M1/2)
- PSCA (prostate stem cell antigen)
- PSRC1 (proline and serine rich coiled-coil 1)
- NETO2 (neuropilin and tolloid like 2)
- TSKU (tsukushi, small leucine rich proteoglycan)
- RHOBTB3 (Rho related BTB domain containing 3)
- NQO1 (NAD(P)H quinone dehydrogenase 1)
- MVP (major vault protein)
- PIR (pirin)
- NME4 (NME/NM23 nucleoside diphosphate kinase 4)
- NEBL (nebulette)
- AKR1B10 (aldo-keto reductase family 1 member B10)
- DCLRE1C (DNA cross-link repair 1C)
- ADAM10 (ADAM metallopeptidase domain 10)
- IMPA2 (inositol monophosphatase 2)
- PTER (phosphotriesterase related)
- EEIG1 (estrogen-induced osteoclastogenesis regulator 1)
- AK4 (adenylate kinase 4)
- SATB2 (SATB homeobox 2)
- TGFBI (transforming growth factor beta induced)
- CENPF (centromere protein F)
- SEPHS1 (selenophosphate synthetase 1)
- TKT (transketolase)
- QPRT (quinolinate phosphoribosyltransferase)
